Organism: Homo sapiens
Source: Enrichr library LINCS L1000 Chem Pert
Set type: genes differentially expressed after treatment with a drug or compound
Resource: https://clue.io/

Up-regulated or higher (56):
- ADAMTS7 (ADAM metallopeptidase with thrombospondin type 1 motif 7)
- AKT1 (AKT serine/threonine kinase 1)
- AMDHD2 (amidohydrolase domain containing 2)
- ANGPTL2 (angiopoietin like 2)
- AQP1 (aquaporin 1 (Colton blood group))
- ATP2B3 (ATPase plasma membrane Ca2+ transporting 3)
- ATP2C1 (ATPase secretory pathway Ca2+ transporting 1)
- AURKA (aurora kinase A)
- BAG4 (BAG cochaperone 4)
- BBS9 (Bardet-Biedl syndrome 9)
- BCLAF1 (BCL2 associated transcription factor 1)
- BPESC1 (blepharophimosis, epicanthus inversus and ptosis candidate 1)
- BRAP (BRCA1 associated protein)
- CACNG4 (calcium voltage-gated channel auxiliary subunit gamma 4)
- CACNG5 (calcium voltage-gated channel auxiliary subunit gamma 5)
- CALU (calumenin)
- CAPRIN1 (cell cycle associated protein 1)
- CARMIL1 (capping protein regulator and myosin 1 linker 1)
- CCDC33 (coiled-coil domain containing 33)
- CCDC40 (coiled-coil domain 40 molecular ruler complex subunit)
- CD44 (CD44 molecule (IN blood group))
- CDK10 (cyclin dependent kinase 10)
- CDKN2D (cyclin dependent kinase inhibitor 2D)
- CIB2 (calcium and integrin binding family member 2)
- CYLD (CYLD lysine 63 deubiquitinase)
- DCP1A (decapping mRNA 1A)
- DCPS (decapping enzyme, scavenger)
- DCTN5 (dynactin subunit 5)
- DCUN1D4 (defective in cullin neddylation 1 domain containing 4)
- DGCR11 (DiGeorge syndrome critical region gene 11)
- DRD1 (dopamine receptor D1)
- EDNRB (endothelin receptor type B)
- GORASP2 (golgi reassembly stacking protein 2)
- GP2 (glycoprotein 2)
- HCG4B (HLA complex group 4B)
- HDAC6 (histone deacetylase 6)
- HERC6 (HECT and RLD domain containing E3 ubiquitin protein ligase family member 6)
- HOMER2 (homer scaffold protein 2)
- IFNA2 (interferon alpha 2)
- KIF5C (kinesin family member 5C)
- LAP3 (leucine aminopeptidase 3)
- LIPA (lipase A, lysosomal acid type)
- LOC644450
- NR0B1 (nuclear receptor subfamily 0 group B member 1)
- NR0B2 (nuclear receptor subfamily 0 group B member 2)
- PLEKHH3 (pleckstrin homology, MyTH4 and FERM domain containing H3)
- PMS2P3 (PMS1 homolog 2, mismatch repair system component pseudogene 3)
- PTK2B (protein tyrosine kinase 2 beta)
- PWP1 (PWP1 homolog, endonuclein)
- RAB27A (RAB27A, member RAS oncogene family)
- S100A13 (S100 calcium binding protein A13)
- SLC25A16 (solute carrier family 25 member 16)
- SMNDC1 (survival motor neuron domain containing 1)
- SYNGR3 (synaptogyrin 3)
- UTP14A (UTP14A small subunit processome component)
- WASHC5 (WASH complex subunit 5)

Down-regulated or lower (55):
- ABCE1 (ATP binding cassette subfamily E member 1)
- ADRA1A (adrenoceptor alpha 1A)
- AHCYL2 (adenosylhomocysteinase like 2)
- ASB4 (ankyrin repeat and SOCS box containing 4)
- ASRGL1 (asparaginase and isoaspartyl peptidase 1)
- CD320 (CD320 molecule)
- CDC14A (cell division cycle 14A)
- CLEC7A (C-type lectin domain containing 7A)
- CLN3 (CLN3 lysosomal/endosomal transmembrane protein, battenin)
- CNPPD1 (cyclin Pas1/PHO80 domain containing 1)
- COLGALT2 (collagen beta(1-O)galactosyltransferase 2)
- COPS8 (COP9 signalosome subunit 8)
- CRB1 (crumbs cell polarity complex component 1)
- CTBS (chitobiase)
- DLD (dihydrolipoamide dehydrogenase)
- DNMT1 (DNA methyltransferase 1)
- DNPH1 (2'-deoxynucleoside 5'-phosphate N-hydrolase 1)
- DPY19L2P2 (DPY19L2 pseudogene 2)
- EHD1 (EH domain containing 1)
- EIF5A (eukaryotic translation initiation factor 5A)
- HTR5A (5-hydroxytryptamine receptor 5A)
- IDUA (alpha-L-iduronidase)
- IGFBP1 (insulin like growth factor binding protein 1)
- IGHM (immunoglobulin heavy constant mu)
- IL12A (interleukin 12A)
- IL16 (interleukin 16)
- IL27RA (interleukin 27 receptor subunit alpha)
- INPP5B (inositol polyphosphate-5-phosphatase B)
- IPO9 (importin 9)
- ITIH4 (inter-alpha-trypsin inhibitor heavy chain 4)
- JMJD7 (jumonji domain containing 7)
- KAZN (kazrin, periplakin interacting protein)
- KCNH6 (potassium voltage-gated channel subfamily H member 6)
- KNOP1 (lysine rich nucleolar protein 1)
- LIG3 (DNA ligase 3)
- LINC01565 (long independently transcribed non-coding RNA 1565)
- MELK (maternal embryonic leucine zipper kinase)
- MFNG (MFNG O-fucosylpeptide 3-beta-N-acetylglucosaminyltransferase)
- NAV2 (neuron navigator 2)
- NMT1 (N-myristoyltransferase 1)
- NOP14-AS1 (NOP14 antisense RNA 1)
- NOX1 (NADPH oxidase 1)
- NRP2 (neuropilin 2)
- NRXN2 (neurexin 2)
- PIP4K2A (phosphatidylinositol-5-phosphate 4-kinase type 2 alpha)
- PRKCI (protein kinase C iota)
- RNMT (RNA guanine-7 methyltransferase)
- RTN3 (reticulon 3)
- SFRP1 (secreted frizzled related protein 1)
- SMC4 (structural maintenance of chromosomes 4)
- SPAG1 (sperm associated antigen 1)
- SPDL1 (spindle apparatus coiled-coil protein 1)
- ZKSCAN4 (zinc finger with KRAB and SCAN domains 4)
- ZNHIT2 (zinc finger HIT-type containing 2)
- ZNHIT6 (zinc finger HIT-type containing 6)

Gene list: CPC014 A375 6H-ei-263-10.0
